Gene list: LJP006 SKBR3 24H-JW-7-24-1-10
Species: Homo sapiens
Database: Enrichr library LINCS L1000 Chem Pert
Set type: genes differentially expressed after treatment with a drug or compound
Resource: https://clue.io/

Up-regulated or higher (127):
- RSL1D1 (ribosomal L1 domain containing 1)
- DPP8 (dipeptidyl peptidase 8)
- CLDN10 (claudin 10)
- STC1 (stanniocalcin 1)
- HLA-E (major histocompatibility complex, class I, E)
- IRF1 (interferon regulatory factor 1)
- EDEM1 (ER degradation enhancing alpha-mannosidase like protein 1)
- RHOBTB3 (Rho related BTB domain containing 3)
- MYO10 (myosin X)
- GATA3 (GATA binding protein 3)
- STAT1 (signal transducer and activator of transcription 1)
- DDIT4 (DNA damage inducible transcript 4)
- DHRS2 (dehydrogenase/reductase 2)
- NR4A2 (nuclear receptor subfamily 4 group A member 2)
- MYBPC1 (myosin binding protein C1)
- PAEP (progestagen associated endometrial protein)
- CADM1 (cell adhesion molecule 1)
- SLC6A14 (solute carrier family 6 member 14)
- RAP1GAP (RAP1 GTPase activating protein)
- ADM (adrenomedullin)
- SOD2 (superoxide dismutase 2)
- IRS2 (insulin receptor substrate 2)
- CCL20 (C-C motif chemokine ligand 20)
- FN1 (fibronectin 1)
- LCN2 (lipocalin 2)
- DUSP1 (dual specificity phosphatase 1)
- ADRB2 (adrenoceptor beta 2)
- PSMB8 (proteasome 20S subunit beta 8)
- GPRC5A (G protein-coupled receptor class C group 5 member A)
- PLIN2 (perilipin 2)
- TENT5A (terminal nucleotidyltransferase 5A)
- DRAM1 (DNA damage regulated autophagy modulator 1)
- FCGBP (Fc gamma binding protein)
- ERO1A (endoplasmic reticulum oxidoreductase 1 alpha)
- SDCBP (syndecan binding protein)
- ICAM1 (intercellular adhesion molecule 1)
- OPTN (optineurin)
- LAMP3 (lysosome associated membrane protein 3)
- SYBU (syntabulin)
- ERAP2 (endoplasmic reticulum aminopeptidase 2)
- SLC39A8 (solute carrier family 39 member 8)
- JUN (Jun proto-oncogene, AP-1 transcription factor subunit)
- VPS13C (vacuolar protein sorting 13 homolog C)
- SP140L (SP140 like nuclear body protein)
- ZNF91 (zinc finger protein 91)
- IRF9 (interferon regulatory factor 9)
- RELB (RELB proto-oncogene, NF-kB subunit)
- FZD5 (frizzled class receptor 5)
- STAR (steroidogenic acute regulatory protein)
- FTH1 (ferritin heavy chain 1)
- ABCC3 (ATP binding cassette subfamily C member 3)
- TAPBP (TAP binding protein)
- CXCL10 (C-X-C motif chemokine ligand 10)
- BHLHE40 (basic helix-loop-helix family member e40)
- HLA-C (major histocompatibility complex, class I, C)
- HMOX1 (heme oxygenase 1)
- LBH (LBH regulator of Wnt signaling pathway)
- MBNL2 (muscleblind like splicing regulator 2)
- DENND1B (DENN domain containing 1B)
- SLC7A11 (solute carrier family 7 member 11)
- PTPN12 (protein tyrosine phosphatase non-receptor type 12)
- AXIN1 (axin 1)
- ME1 (malic enzyme 1)
- TAF7 (TATA-box binding protein associated factor 7)
- SOX9 (SRY-box transcription factor 9)
- FZD6 (frizzled class receptor 6)
- KHDC4 (KH domain containing 4, pre-mRNA splicing factor)
- CEMIP (cell migration inducing hyaluronidase 1)
- ZBED1 (zinc finger BED-type containing 1)
- BNIP3L (BCL2 interacting protein 3 like)
- DUSP10 (dual specificity phosphatase 10)
- IL32 (interleukin 32)
- PCTP (phosphatidylcholine transfer protein)
- NEAT1 (nuclear paraspeckle assembly transcript 1)
- TOM1L1 (target of myb1 like 1 membrane trafficking protein)
- KDM3A (lysine demethylase 3A)
- ERAP1 (endoplasmic reticulum aminopeptidase 1)
- FNDC3B (fibronectin type III domain containing 3B)
- CPD (carboxypeptidase D)
- DDIT3 (DNA damage inducible transcript 3)
- ISG20 (interferon stimulated exonuclease gene 20)
- TIPARP (TCDD inducible poly(ADP-ribose) polymerase)
- LOC728855
- KLHL24 (kelch like family member 24)
- RASGRP1 (RAS guanyl releasing protein 1)
- EMP3 (epithelial membrane protein 3 (MAM blood group))
- BIRC3 (baculoviral IAP repeat containing 3)
- GSAP (gamma-secretase activating protein)
- PMAIP1 (phorbol-12-myristate-13-acetate-induced protein 1)
- DLX2 (distal-less homeobox 2)
- MLPH (melanophilin)
- IER5 (immediate early response 5)
- STX1A (syntaxin 1A)
- AFF1 (ALF transcription elongation factor 1)
- CD55 (CD55 molecule (Cromer blood group))
- DARS1 (aspartyl-tRNA synthetase 1)
- POLR1D (RNA polymerase I and III subunit D)
- VEGFA (vascular endothelial growth factor A)
- TNFAIP3 (TNF alpha induced protein 3)
- TUT7 (terminal uridylyl transferase 7)
- HPCAL1 (hippocalcin like 1)
- GDF15 (growth differentiation factor 15)
- PHF11 (PHD finger protein 11)
- ATF3 (activating transcription factor 3)
- TNIP1 (TNFAIP3 interacting protein 1)
- NMI (N-myc and STAT interactor)
- NCOA3 (nuclear receptor coactivator 3)
- TGM2 (transglutaminase 2)
- EGF (epidermal growth factor)
- PSMB9 (proteasome 20S subunit beta 9)
- MXI1 (MAX interactor 1, dimerization protein)
- SQSTM1 (sequestosome 1)
- TAP1 (transporter 1, ATP binding cassette subfamily B member)
- PIR (pirin)
- SPAG1 (sperm associated antigen 1)
- CDK7 (cyclin dependent kinase 7)
- RANBP2 (RAN binding protein 2)
- GBP1 (guanylate binding protein 1)
- HSPA6 (heat shock protein family A (Hsp70) member 6)
- DUSP4 (dual specificity phosphatase 4)
- SLC1A3 (solute carrier family 1 member 3)
- ABCA1 (ATP binding cassette subfamily A member 1)
- SMAD3 (SMAD family member 3)
- F13A1 (coagulation factor XIII A chain)
- HLA-F (major histocompatibility complex, class I, F)
- GLRX (glutaredoxin)
- ROBO1 (roundabout guidance receptor 1)

Down-regulated or lower (159):
CD52, CHRDL1, TYMS, PECAM1, KLF4, EFEMP1, TGFB3, MYBL2, TSPAN4, PPIC, VTCN1, SRPX, MSL1, CHEK2, POLR2L, PAFAH1B3, KRT5, SPON1, CENPU, ARPC1B, CCNF, EFHD1, SMAD1, TMEM109, SMC4,
NDN, SPINT2, PTGIS, ADH1B, ZNF423, PLK1, CEP15, PRKCD, GPD1L, JPT1, DCK, SPRR3, VCAN, CDK1, NPY1R, FXYD6, STMN1, ZCCHC24, TAX1BP3, RGS4, PPA2, FXYD3, POLE2, CRABP2, FABP4,
JCHAIN, FBLN1, ID1, IGL, PBX1, PCLAF, S100A9, KRT6B, ASPN, RFC4, ZWINT, AKR1C3, PCNA, CENPA, VRK1, MFAP2, SFN, NDUFB6, TMPO, TACSTD2, MAD2L1, GSTM3, KRT16, S100A7, DPT,
UBE2S, CD24, PGRMC1, OGN, TMEM14A, CKS1B, ENPP2, CRIP2, RGS5, CDC20, CILP, RRM2, CPVL, KRT15, EIF4EBP1, CLU, NET1, KRT6A, SELENOP, HMGB2, DUT, H4C3, RACGAP1, NTS, C7,
HADH, XBP1, S100A4, GAS1, OAT, CD36, MFAP4, CCNA2, RCAN1, COL14A1, CDKN3, KRT14, AKR7A2, CPE, CD93, PDGFD, ATP1B3, PITX1, AKT1, CALML3, DCN, RPA3, DLGAP5, TSPAN13, TOP2A,
ADIRF, EMP2, SKIC8, GUCY1A1, LUM, CRISPLD2, ACAA1, SLIT2, TUSC3, ALDH1A1, CDC25A, SCGB2A2, ALDH1A3, LIG1, KCNMA1, EIF4A3, DAG1, COL3A1, HIGD1A, CXCL12, ALDH2, TPM1, BCHE, CCL19, HLTF,
KRT13, ADO, NUDT1, REEP1, MYCBP, MGP, TTC39A, CX3CR1, PTGDS
